Gene set: AD-11-VE17_0.01uM
Species: Homo sapiens
Database: Harmonizome dataset NIBR DRUG-seq U2OS MoA Box Gene Expression Profiles
Description: Dose=0.01uM, (Z)-2-amino-4-methyl-5-phosphonopent-3-enoic acid, Kainate receptor antagonist targeting GRIK1, GRIK2, GRIK3, GRIK4, GRIK5 (Novartis, 22290157)
Link: https://pubchem.ncbi.nlm.nih.gov/compound/22290157
Set type: drug perturbation
Association: gene-drug perturbation associations by differential expression of gene following drug perturbation
Measurement: gene expression by RNA-seq

Increased expression (5):
SEMA4A, RPL37A, PPDPF, BUD31, NDUFB7

Decreased expression (3):
MLLT6, SMG1, CSAG3
